Rna-Sequencing Papillary Thyroid Carcinomas GSE64912 1
Homo sapiens, Enrichr library RNAseq Automatic GEO Signatures Human

Study: GSE64912
Set type: genes differentially expressed between conditions of a GEO RNA-seq study

Up-regulated or higher (250):
THY1, MARCHF4, RHOU, CSRNP2, VASP, DPP9, PRR7, NECTIN1, STIP1, SHROOM4, KIAA2013, TAF4, B3GAT3, GPRIN1, TSPAN17, NAV1, SUFU, DTL, BMP1, CH507-9B2.1, CHD4, SHMT2, DGKQ, TLCD1, CDT1,
CLEC16A, BUB1B, CKS2, CLSPN, HSD17B7, PLCB3, IQGAP3, SEMA3F, DGKZ, POLD4, SPRY4, NHSL2, YARS1, SERPINH1, C2CD2L, SLC9A5, CENPU, JAG2, SYNGR2, LYPLA2, IRF5, NID2, STARD3, ATXN7L3, TNRC6C,
DTYMK, CX3CL1, TSC22D4, ELK1, CHPF2, SLC35C1, ITGA3, RNASEH2A, CDKN2A, PLEKHH3, HK2, DLG4, BICDL2, R3HDM4, CAPN15, TMC6, PERM1, MND1, LASP1, BICD1, TYMS, VDAC1, KDM5C, ATXN2, PYCR2,
GARS1, PPP5C, RTL5, SNAPC2, MTA2, ADRA1B, STAT6, NCDN, PKMYT1, PLEC, UPF1, RMI2, TGFB1, TNFSF13, NPEPPS, ADAMTS7, POLE, ELMO2, GPX1, SAMD1, FOXD2, CEP170B, STXBP2, MBOAT7, CCND1,
ECE1, CDC45, CBX4, PCDHGC5, NADSYN1, DNMT1, MTHFD1L, H2BC9, SYTL1, RPS6KA4, E2F7, SREBF1, RCC2, P4HA2, SLC4A2, MPZL2, SH3GL1, ANKLE2, NPAS1, MAP4K4, SPATS2, PPP4C, VASH1, PTP4A3, PITPNM1,
RUBCN, IRF3, MAP1S, ANO8, PLEKHN1, PLXND1, SERINC2, CTNS, PPP1R9B, CBX2, NOTCH4, SYNC, GSDMB, CBL, AK1, CCM2, MSL1, NRCAM, AC063976.7, HGH1, ARHGEF2, PGAP6, DDA1, EPS8, DDX12P,
UBQLN4, PRELID3A, PLXNA3, LINGO1, MAP3K6, OIT3, OGT, ELFN1, RETREG3, E2F1, SHKBP1, EVPL, FRMD8, CXCL16, STRN4, UBFD1, SMARCA4, ACTR1A, FYN, UHRF1, FAM111B, MIER2, TAX1BP3, TRAF7, NACC1,
CDC6, PAQR4, PRDM1, HLX, COL4A1, PHLDA3, RP11-474D14.2, LRRN1, BBC3, ADAMTS10, MCM10, CTPS1, ABCC3, NAB2, NID1, GPR176, GPR162, ABR, ITPRIPL2, CPTP, MACROH2A1, CDC42SE1, OSBPL7, DENND2D, RSRP1,
MELK, GRAMD1A, ACTN1, GTF2H2C_2, GATAD2A, POFUT4, HNRNPAB, HYAL2, VARS1, UBE2T, KNOP1, EPHB3, TK1, BAX, GGA3, PA2G4P4, MAST3, SUZ12P1, FHOD1, ABCC10, SLC35B2, TUBG1, LRRC4, BLOC1S3, SLC52A2,
FLII, EZH2, GABRD, FANCA, UNC5B, HDAC7, FJX1, ASF1B, POC1A, ACOT7, DOK4, PLXDC1, S100A1, TEDC2, SEPTIN9, CCND2, PIK3R2, ELAVL1, XPR1, KPNA2, SPARC, PLEKHG2, RFX8, TLE3, HECTD3

Down-regulated or lower (250):
AADACP1, ABCA10, ABCA9, ABCC4, AC009237.16, AC009237.17, AC009238.7, AC009238.8, ACKR2, ADGRG3, ADGRV1, ADH1B, ADH5, AGR3, AKR1C1, AKR1C2, ANGPTL1, ANGPTL5, ANK2, ANKRD18CP, ANKS1B, ANO5, AOX1, ASGR1, ASPH,
ASXL3, ATP2C2, BBOF1, BBOX1, BBS4, BNIP3P17, C1QTNF7, C6, C8orf88, CAB39L, CCDC13, CCDC146, CCDC175, CDC42EP2, CDH19, CDHR3, CDR2, CEP126, CFAP126, CFAP210, CFAP221, CFAP276, CFAP45, CFAP47, CFAP61,
CFAP68, CFAP77, CFL2, CNTN5, CTB-16J4.1, CTH, CXCR1, CYBRD1, CYP17A1, DCDC1, DCDC2C, DDX25, DENND6A, DLG2, DNAH7, DNAI7, DNAJC27, DPP6, DRC9, DYNLRB2, EEF1AKMT2, EFNA5, EIF5, ELAPOR1, EPHA3,
EPHB1, EYA1, EYA2, F10, FAM161A, FAM181B, FAM218A, FAM220A, FARS2, FBXO36, FGF10, FGF7, FIBIN, FTCDNL1, FTLP10, FXYD1, GARNL3, GCSHP5, GHR, GLDC, GLT8D2, GPM6A, GPR37L1, HFM1, HOATZ,
HTR1E, IFT70A, IFTAP, IHH, IL20RA, IPCEF1, KCNA1, KCNIP4, KIZ, KLHL4, KLK1, KLK15, KLK2, KLK3, KLK4, L3MBTL4, LGI4, LIPI, LONRF3, LRIG1, LRP1B, LRRCC1, LRRIQ1, LRRN4CL, LYVE1,
MAGI2, MAMDC2, MAPK4, MASP1, MLF1, MMRN1, MPPED2, MRO, MT1H, MYOC, NECAB1, NEK11, NMNAT3, NOC2LP1, NRXN1, NTN1, OCA2, ODAD4, ODAM, OSBPL1A, PAPSS2, PARD6G, PBX4, PCOLCE2, PCSK6,
PDE11A, PGA3, PGA4, PGM5, PHF24, PID1, PLSCR4, PMP2, POLR3F, PRG4, PRKD1, PRMT3, PROM1, PROX1, PRRG3, PTPRQ, RADX, RARB, RASSF6, RASSF9, RAVER2, RBM24, RELN, RERGL, RGS8,
RMDN1, RNASET2, RNF150, RNF170, RP11-440D17.6, RP11-529A4.4, RPGR, RPL12P30, RPL7AP28, RPS6KA5, RPS6KA6, RUNX1T1, RYR2, SBDSP1, SBSPON, SCARA5, SEPHS1P6, SERTM1, SH3BGR, SHANK2, SLC18B1, SLC25A12, SLC25A33, SLC66A1LP, SLC6A15,
SLITRK5, SMAD1, SMCO3, SMIM10, SMOC2, SPATA17, SPATA2, SRARP, SYT9, TAC1, TAPT1, TARS3, TASP1, TBL1X, TBX1, TCEAL2, TCEAL5, TFF2, TGFBR3, TMEM132C, TMEM171, TMEM174, TMEM267, TNFRSF19, TNXB,
TPPP, TRARG1, TRMO, TRMT9B, TSPAN19, TSPAN2, TTC29, TTC34, TTF1, TUB, UBE3D, UGT2B11, USP44, USP51, VEPH1, VIT, VN1R48P, VSTM2A, WDR38, ZFPM2, ZNF396, ZNF569, ZNF658B, ZNF791, ZNF826P
